Set: BRD-K82585779
Species: Homo sapiens
Database: Harmonizome dataset LINCS L1000 CMAP Chemical Perturbation Consensus Signatures
Set type: small molecule perturbation
Association: gene-small molecule associations by differential expression of gene following small molecule perturbation
Measurement: gene expression by L1000 assay

Increased expression (73):
TXNDC9 ID4 XIAP ETV1 GRM6 CISH EPB41L5 TLR4 TCTA DLL3 SLC5A7 FANCC SLC3A1 SLIT1 FAM66D KRTAP2-4 MTARC2 NHERF4 TOX3 CHRNB2 MAS1 NPHS2 LRRN2 FSD1 RECK
MPPE1 KCNJ1 TCF7L1 GVINP1 DRD2 MAGEC2 DCAF4 FAM186A IL9 PDCD4 PXDC1 STAG3L4 B3GNT4 LIPT1 EOLA2-DT HOXC5 GOSR2 RANBP2 ATAD5 UNC119 CFAP74 MPDZ PROP1 BPHL NAT2
TRIOBP STRA6 EDNRB RHEBP1 RNASEL PGLYRP4 ERCC4 EFHD1 ACOX2 TSHR ASCL3 FGF9 PROM1 MMP24 SUZ12 FAM32A LRRC19 RPRM PMCH SNX29 NALF1 MAN2C1 PCK1

Decreased expression (57):
- RUVBL1 (RuvB like AAA ATPase 1)
- RAP1GDS1 (Rap1 GTPase-GDP dissociation stimulator 1)
- HS2ST1 (heparan sulfate 2-O-sulfotransferase 1)
- FRS2 (fibroblast growth factor receptor substrate 2)
- DCAF6 (DDB1 and CUL4 associated factor 6)
- SLC52A1 (solute carrier family 52 member 1)
- TMEM147 (transmembrane protein 147)
- IGHMBP2 (immunoglobulin mu DNA binding protein 2)
- DUSP13B (dual specificity phosphatase 13B)
- HBS1L (HBS1 like translational GTPase)
- SACK1E (scaffolding CK1 anchoring protein E)
- FUT8 (fucosyltransferase 8)
- PAFAH1B1 (platelet activating factor acetylhydrolase 1b regulatory subunit 1)
- GLUD1 (glutamate dehydrogenase 1)
- ADARB2 (adenosine deaminase RNA specific B2 (inactive))
- PSMD8 (proteasome 26S subunit, non-ATPase 8)
- POLR2I (RNA polymerase II subunit I)
- MSH4 (mutS homolog 4)
- PEX5 (peroxisomal biogenesis factor 5)
- PDE4DIP (phosphodiesterase 4D interacting protein)
- ZHX3 (zinc fingers and homeoboxes 3)
- LGI1 (leucine rich glioma inactivated 1)
- IFNAR1 (interferon alpha and beta receptor subunit 1)
- WASHC4 (WASH complex subunit 4)
- TPRA1 (transmembrane protein adipocyte associated 1)
- CD163 (CD163 molecule)
- MYL11 (myosin light chain 11)
- PAX6 (paired box 6)
- CNGB1 (cyclic nucleotide gated channel subunit beta 1)
- PPAT (phosphoribosyl pyrophosphate amidotransferase)
- DONSON (DNA replication fork stabilization factor DONSON)
- PACS2 (phosphofurin acidic cluster sorting protein 2)
- PKN2 (protein kinase N2)
- CPNE1 (copine 1)
- MUC6 (mucin 6, oligomeric mucus/gel-forming (gene/pseudogene))
- NFKBIB (NFKB inhibitor beta)
- MTSS2 (MTSS I-BAR domain containing 2)
- KISS1 (KiSS-1 metastasis suppressor)
- EDEM2 (ER degradation enhancing alpha-mannosidase like protein 2)
- CSRP3 (cysteine and glycine rich protein 3)
- IFRD2 (interferon related developmental regulator 2)
- ETV2 (ETS variant transcription factor 2)
- RHBDF2 (rhomboid 5 homolog 2)
- FGF22 (fibroblast growth factor 22)
- USP46 (ubiquitin specific peptidase 46)
- ZNF106 (zinc finger protein 106)
- PTOV1 (PTOV1 extended AT-hook containing adaptor protein)
- NKX2-2 (NK2 homeobox 2)
- VAV1 (vav guanine nucleotide exchange factor 1)
- SLC2A5 (solute carrier family 2 member 5)
- PRCC (proline rich mitotic checkpoint control factor)
- ZNF197 (zinc finger protein 197)
- PRKCB (protein kinase C beta)
- DCAF10 (DDB1 and CUL4 associated factor 10)
- RUBCNL (rubicon like autophagy enhancer)
- CD14 (CD14 molecule)
- COLQ (collagen like tail subunit of asymmetric acetylcholinesterase)
